GALNT11
Homo sapiens, CM4AI KOLF21J CRISPRi Gene Perturbation Atlas, Harmonizome

Up-regulated genes (256):
POTEJ, TGM6, PTPRF, PAGE4, MMP12, GUCY2D, TGM5, TMEM88, PLA2G2C, MAP4K3, POLR3F, TASOR2, LIAS, GUCY1A1, ZNF408, NCOA7, SLC46A1, TSPAN8, PCDHGA4, GINS1, CPED1, C7, PADI1, EMP1, GPR26,
NIPAL4, LCN12, LDLRAP1, JUP, ABCA9, ARMS2, BAK1, DDX43, SRCAP, TMEM86A, CD34, OVCH2, PRAG1, CPSF4L, AMN, VSTM5, SLC5A11, FAM156B, FLT3, KCNH3, DNAH2, GRIFIN, TKTL1, CCR1, WFDC6,
TRIM46, CD8A, H1-8, ZNF536, LPAR5, UCP3, SULT6B1, MYH13, TCHHL1, C9orf152, COX7B2, RPL39L, TINAG, TNFSF8, C11orf24, GALNTL5, COX8C, STING1, RIN1, IGFL3, MPHOSPH8, HLF, LIX1, VTCN1, HCK,
CDH26, PNPLA1, CAPN6, OC90, GAL3ST2, GPC5, MMP3, FUT3, MRPS28, EGR2, BTK, KATNB1, SPATA25, SLC17A5, HNF1A, H3-7, ATL3, AFG2B, EBNA1BP2, RANBP3L, TBC1D28, GOLGA6L4, TRPV6, TEX19, GUCY2F,
GCSAML, REP15, CREB3L3, SZRD1, CISD3, PIH1D2, TPO, SOST, ITGA10, C5orf46, CYP4A11, PAOX, SUMO4, CIZ1, ACAN, LOC124909439, C1orf105, SYT2, CT55, TIFA, MBOAT4, IL1R1, SYNGR4, RUNX3, EXOC3L4,
TRABD, CFAP276, ANKRD34A, BIN1, INAVA, RNF157, NR1I3, ZNF541, RPEL1, TEX53, SLC22A6, TBX15, KCNJ9, GPR150, KLK15, DUXB, VSIG2, DLX3, UCN, PHF5A, ARL9, CFTR, SSRP1, SHISA3, POU5F2,
SEC14L3, CCNO, GOLGA6A, APOB, TBX5, WDR38, HNF1B, TLR1, SLC12A3, LRRK2, CDIPT, PDE6A, PARP3, TBC1D26, NRROS, IL1A, PTPN11, TP63, ABCC4, CFAP206, METTL26, SMOX, MAGED1, ZIM3, GJC2,
SAA1, MAGEL2, GML, BTNL3, PCDHGA11, ITGB3, ESPNL, PPCDC, ZNF79, CBFB, GLOD5, TNFRSF19, PHGR1, JAKMIP1, APOBEC3G, ASCL2, GOLGA7B, DND1, CCDC17, CALHM5, CYP26A1, GALNT15, ETNPPL, CD28, DENND3,
H2BK1, NDUFA7, FNDC9, SLC25A31, TIMD4, SIM2, RAP2A, PODNL1, NPNT, AZIN2, NMUR2, ATP13A4, CCDC13, APOL1, AZGP1, TNFRSF18, ADRB3, H2AC17, POLR1G, LOC102724877, TRIM55, PNOC, CTBP2, NEDD4L, CFAP54,
NTRK2, SLC43A1, PMP22, CFD, ALOX15, AVPR1A, ADH1A, SPDYC, ZNF212, ARHGAP20, POU2AF1, SLAMF6, FMO2, VSIG10L2, CGB7, ART1, C14orf119, GALR3, ALG11, CSTL1, PRSS12, ITIH4, P2RY2, RGPD1, CHST6,
C22orf23, LOC107986837, APOC3, FGD3, KCNK3, CLCF1
